Organism: Homo sapiens
Source: Enrichr library LINCS L1000 Chem Pert
Set type: genes differentially expressed after treatment with a drug or compound
Resource: https://clue.io/

Up-regulated or higher (110):
- HSPA13 (heat shock protein family A (Hsp70) member 13)
- KRIT1 (KRIT1 ankyrin repeat containing)
- KCNMA1 (potassium calcium-activated channel subfamily M alpha 1)
- PLXNA1 (plexin A1)
- POLR3F (RNA polymerase III subunit F)
- PPIA (peptidylprolyl isomerase A)
- PLXNB2 (plexin B2)
- KCNK7 (potassium two pore domain channel subfamily K member 7)
- RPL18 (ribosomal protein L18)
- PLSCR2 (phospholipid scramblase 2)
- EPS8L2 (EPS8 signaling adaptor L2)
- HAVCR1 (hepatitis A virus cellular receptor 1)
- INPP4A (inositol polyphosphate-4-phosphatase type I A)
- MLNR (motilin receptor)
- ABHD6 (abhydrolase domain containing 6, acylglycerol lipase)
- CD163 (CD163 molecule)
- SLC29A1 (solute carrier family 29 member 1 (Augustine blood group))
- KCND3 (potassium voltage-gated channel subfamily D member 3)
- ITSN1 (intersectin 1)
- PLXNB1 (plexin B1)
- SRPK3 (SRSF protein kinase 3)
- RIMS2 (regulating synaptic membrane exocytosis 2)
- SLC30A10 (solute carrier family 30 member 10)
- PLVAP (plasmalemma vesicle associated protein)
- PLP2 (proteolipid protein 2)
- PHC1 (polyhomeotic homolog 1)
- NRXN2 (neurexin 2)
- UBAP2L (ubiquitin associated protein 2 like)
- OR1D2 (olfactory receptor family 1 subfamily D member 2)
- SERPINB13 (serpin family B member 13)
- REEP5 (receptor accessory protein 5)
- ID3 (inhibitor of DNA binding 3)
- ARHGAP19 (Rho GTPase activating protein 19)
- C3orf18 (chromosome 3 open reading frame 18)
- ATXN2L (ataxin 2 like)
- NRP1 (neuropilin 1)
- HUWE1 (HECT, UBA and WWE domain containing E3 ubiquitin protein ligase 1)
- NSUN6 (NOP2/Sun RNA methyltransferase 6)
- GAR1 (GAR1 ribonucleoprotein)
- PSMB1 (proteasome 20S subunit beta 1)
- AHCY (adenosylhomocysteinase)
- SERPINB3 (serpin family B member 3)
- ARHGAP26 (Rho GTPase activating protein 26)
- LIMCH1 (LIM and calponin homology domains 1)
- LOXL2 (lysyl oxidase like 2)
- KDM6A (lysine demethylase 6A)
- TFPI (tissue factor pathway inhibitor)
- SSTR3 (somatostatin receptor 3)
- PPP1R7 (protein phosphatase 1 regulatory subunit 7)
- TGM2 (transglutaminase 2)
- ELOVL6 (ELOVL fatty acid elongase 6)
- MIIP (migration and invasion inhibitory protein)
- TEAD3 (TEA domain transcription factor 3)
- VEGFA (vascular endothelial growth factor A)
- ACTL7A (actin like 7A)
- NR3C1 (nuclear receptor subfamily 3 group C member 1)
- ITCH (itchy E3 ubiquitin protein ligase)
- HUS1 (HUS1 checkpoint clamp component)
- TNFAIP8 (TNF alpha induced protein 8)
- LAG3 (lymphocyte activating 3)
- TAFAZZIN (tafazzin, phospholipid-lysophospholipid transacylase)
- MTCL1 (microtubule crosslinking factor 1)
- ACSF2 (acyl-CoA synthetase family member 2)
- MRFAP1L1 (Morf4 family associated protein 1 like 1)
- PTPRC (protein tyrosine phosphatase receptor type C)
- NR3C2 (nuclear receptor subfamily 3 group C member 2)
- PLSCR4 (phospholipid scramblase 4)
- PPWD1 (peptidylprolyl isomerase domain and WD repeat containing 1)
- COPS8 (COP9 signalosome subunit 8)
- NEU2 (neuraminidase 2)
- DCAF11 (DDB1 and CUL4 associated factor 11)
- ABR (ABR activator of RhoGEF and GTPase)
- MRM1 (mitochondrial rRNA methyltransferase 1)
- NPR2 (natriuretic peptide receptor 2)
- LOC1720
- PODXL (podocalyxin like)
- NTRK3 (neurotrophic receptor tyrosine kinase 3)
- NQO2 (N-ribosyldihydronicotinamide:quinone dehydrogenase 2)
- POP5 (POP5 ribonuclease P/MRP subunit)
- POLR2B (RNA polymerase II subunit B)
- RFX1 (regulatory factor X1)
- SLC22A1 (solute carrier family 22 member 1)
- RNASEH2A (ribonuclease H2 subunit A)
- PRKCI (protein kinase C iota)
- ASAP2 (ArfGAP with SH3 domain, ankyrin repeat and PH domain 2)
- IBTK (inhibitor of Bruton tyrosine kinase)
- PRDM2 (PR/SET domain 2)
- IGFALS (insulin like growth factor binding protein acid labile subunit)
- SIGLEC8 (sialic acid binding Ig like lectin 8)
- PATJ (PATJ crumbs cell polarity complex component)
- SQLE (squalene epoxidase)
- PPP1R14B (protein phosphatase 1 regulatory inhibitor subunit 14B)
- KCNA6 (potassium voltage-gated channel subfamily A member 6)
- ECPAS (Ecm29 proteasome adaptor and scaffold)
- APOA1 (apolipoprotein A1)
- PPFIBP2 (PPFIB scaffold protein 2)
- HUNK (hormonally up-regulated Neu-associated kinase)
- LONP2 (lon peptidase 2, peroxisomal)
- DTNA (dystrobrevin alpha)
- PRX (periaxin)
- SLC38A6 (solute carrier family 38 member 6)
- SPPL2B (signal peptide peptidase like 2B)
- BNIP3 (BCL2 interacting protein 3)
- ITIH4 (inter-alpha-trypsin inhibitor heavy chain 4)
- CTSE (cathepsin E)
- DENND2D (DENN domain containing 2D)
- COPS7B (COP9 signalosome subunit 7B)
- MAB21L1 (mab-21 like 1)
- LDB3 (LIM domain binding 3)
- PLXDC1 (plexin domain containing 1)

Down-regulated or lower (85):
ALDOB, EED, ANGPTL2, SPAG7, GAPDH, PRKCQ, CA5BP1, CRB1, AP3S2, IGHM, DHRS12, NPRL2, HSPH1, MELK, NNT, ANGPT2, ATN1, FOXJ3, AKR1C1, CD55, FBLN2, KLHL21, ASGR2, ARHGAP25, MYCBP,
TCERG1, C2orf72, GPC4, PLPP1, BABAM2, CASKIN2, ATP2A3, ANKRD10, CASP6, LHX1, CRYGB, COL9A2, AGAP2, ADAM20, GYS1, BSPRY, CD7, GRB7, GPATCH8, CDKN2A, CACTIN, CD33, ARID4B, GP2, CHCHD7,
ATXN7L1, GABRR2, DLGAP1, CBX3, CD4, FN1, GABRA4, CNTLN, DAXX, FBXO5, EIF2D, APOC4, EML3, ZNF586, CRYGA, ADI1, CENPC, CEP57, AMDHD2, COL5A1, CHI3L1, B4GALT1, LIPA, APOO, HCFC2,
GGTLC2, CD3G, AOAH, ADCY2, FAM222B, CRYGC, FOXG1, ORC1, ZNF862, ARID5B

Gene set: CPC006 COV644 6H-16-hydroxytriptolide-0.08
